# OVOL2 OE MOUSE GSE55074 CREEDSID GENE 2603 DOWN

Organism: Mus musculus (genes given as human orthologs)
Source: ChEA3 benchmark signatures
Content: genes that go down after a single transcription factor is knocked out, knocked down or overexpressed (GEO study)

Genes (229):
CXCL14, LY6G6C, H3C10, ARL1, STS, BZW1, RBM3, TDH, STMN1, H4C2, IL36G, MAT2A, CNTFR, CRCT1, ACTR2, XIST, UCK2, MLEC, BANF1, PSAPL1, KRT71, H2AZ2, PHLDA2, BPIFC, PMP22,
LARGE2, KPNA2, SEPTIN11, H4C4, H2AZ1, AQP3, APOA4, CCND2, GLRX, FMO2, LDLRAD3, LYPD5, MCM6, PA2G4, DSC1, DKK1, H3C2, SDC1, RBP2, UBA1, CDK2AP1, S100A11, RPS26, PLTP, PRSS8,
MCM5, LGALS3, HDLBP, LCE1B, TUBA8, ATP5IF1, DSP, YWHAE, PDGFA, CDCA7, RPS17, DNMT1, ALOX12B, ASPRV1, SUMO2, MT2A, MOXD1, ADH1A, H3-3B, TUBA1B, PTCH2, PERP, H4C1, FAM168B, MBOAT2,
CAVIN3, CRABP1, SRM, SNRPD3, CNBP, RPS23, EMP2, PTMA, PREP, HMGN2, CPA4, FABP5, APCDD1, JPT2, DCT, GLTP, IVL, BLMH, RAD23B, NCBP1, SFN, LRRC28, SERPINB12, ACTN4, ELAVL1,
H2AC7, HRNR, DMKN, TWIST2, S100A16, LSM12, RPS4X, CERS3, CCT3, KRTDAP, PSCA, NT5DC2, RANBP1, TBX1, CDSN, GJB2, FXYD3, SF3B3, CALML3, RPL7, TMEM54, TGM3, THEM5, LMO4, ALB,
PRDM1, KRT10, FAR2, FLNA, FLG2, NONO, SBSN, WIF1, TREX2, TLCD3A, SDR42E1, RPS20, ACTL6A, IL36A, CKB, H4C9, SMPD3, LRRC15, SRSF2, PTCH1, URAHP, LORICRIN, H3C3, MAFB, ALOXE3,
H3C11, MACROH2A2, AURKB, CD24, LY6D, ABCA12, RPL23, LGALS7, RPL10A, KPRP, PPIA, RAN, CCT6A, ACER1, ELOB, COXFA4L2, SLC34A2, DYNLL1, LEF1, H3C6, SOX18, AFP, SPRR1A, TUBA4A, CKMT1A,
KRT14, RPL6, PPL, ANXA2, PKP1, DYNLRB1, GJA1, EIF4A1, NPL, TGM1, DSC3, SNRPB, LHX2, CCNB2, GSTO1, EEF1A1, RPL36A, ERH, CNFN, KRT5, WDR83OS, KRT13, LCE6A, H4C3, CTNNB1,
VCP, RPL26, RAB25, RPS7, H2AC25, KRT15, TUBB4B, NOP56, CD44, KLK10, GJB3, STARD10, IRX4, CORO1C, KRT1, CDH3, OSTC, HNRNPA1, DGKA, TRIM29, KRT25, LCE1E, H2AC21, TUBA1C, LYPD3,
APOA1, LCE1C, SMPD1, SRPK1
